# Clonidine (hydrochloride)_NCI-H23

Organism: Homo sapiens
Source: Harmonizome dataset Tahoe Therapeutics Tahoe 100M Perturbation Atlas
Set type: drug perturbation
Association: gene-drug perturbation associations by differential expression of gene following drug perturbation
Measurement: gene expression by RNA-seq

Clonidine (hydrochloride) perturbation in NCI-H23 cell line (Tahoe Therapeutics)

Increased expression (100):
AKAP12, HSP90AB1, HNRNPA2B1, MYH9, MCL1, HSP90AA1, TPI1, DNAJA1, TPM3, HSPD1, HNRNPU, ELL2, HOMER1, HSPA8, INTS6, HNRNPH1, KRT18, ZSWIM6, CALM2, TPM2, DNAJC5, HERC4, SRSF5, ITGB1, NAP1L1,
PLEC, NPM1, HNRNPA1, DDX5, RPL3, CPNE1, MDGA2, RPL23, RPS3, KTN1, CTTN, SFPQ, BRD2, SPTAN1, ASPH, DSPP, HSPH1, SYNE2, VCP, TMSB10, DST, MYL12B, PTMA, YBX3, CLTC,
ACTG1, PPP1R15A, EIF4A1, EIF1, DYNC1H1, SLC38A2, NUMA1, MYL6, STK4, CEP250, CLTA, YWHAE, STC1, IER2, TRIM59, ATP1B3, PRRC2C, NASP, PDLIM5, SET, TPT1, RPS8, STAU1, SNRNP200, PPP6R3,
BZW1, WNK1, AHNAK, UBR4, CAVIN1, PSMA7, DDX39B, EIF3A, SRSF7, PDIA4, RPL26, CHD4, TM4SF1, NONO, RPS21, DDX3X, ERRFI1, DNAJB6, RPL41, SPTBN1, RPS2, AEBP2, EIF4G3, RPL7A, RPS17

Decreased expression (100):
- GAPDH (glyceraldehyde-3-phosphate dehydrogenase)
- ERO1A (endoplasmic reticulum oxidoreductase 1 alpha)
- TANC2 (tetratricopeptide repeat, ankyrin repeat and coiled-coil containing 2)
- SLC2A3 (solute carrier family 2 member 3)
- ZCCHC7 (zinc finger CCHC-type containing 7)
- ITPR2 (inositol 1,4,5-trisphosphate receptor type 2)
- KDM2A (lysine demethylase 2A)
- RAD51B (RAD51 paralog B)
- EGR1 (early growth response 1)
- POTEF (POTE ankyrin domain family member F)
- MTHFD1L (methylenetetrahydrofolate dehydrogenase (NADP+ dependent) 1 like)
- TMEM165 (transmembrane protein 165)
- RSF1 (remodeling and spacing factor 1)
- PDE10A (phosphodiesterase 10A)
- THSD4 (thrombospondin type 1 domain containing 4)
- OSMR (oncostatin M receptor)
- EML4 (EMAP like 4)
- ZBTB20 (zinc finger and BTB domain containing 20)
- PTK2 (protein tyrosine kinase 2)
- BIRC6 (baculoviral IAP repeat containing 6)
- RICTOR (RPTOR independent companion of MTOR complex 2)
- SBF2 (SET binding factor 2)
- ARID2 (AT-rich interaction domain 2)
- NF1 (neurofibromin 1)
- EXOC4 (exocyst complex component 4)
- LATS2 (large tumor suppressor kinase 2)
- TAPBP (TAP binding protein)
- PHLDA1 (pleckstrin homology like domain family A member 1)
- BBX (BBX high mobility group box domain containing)
- USP34 (ubiquitin specific peptidase 34)
- AFF3 (ALF transcription elongation factor 3)
- TAS2R14 (taste 2 receptor member 14)
- PNPT1 (polyribonucleotide nucleotidyltransferase 1)
- UBE2H (ubiquitin conjugating enzyme E2 H)
- DDX17 (DEAD-box helicase 17)
- SENP6 (SUMO specific peptidase 6)
- SHANK2 (SH3 and multiple ankyrin repeat domains 2)
- IGF2 (insulin like growth factor 2)
- BABAM2 (BRISC and BRCA1 A complex member 2)
- SHC1 (SHC adaptor protein 1)
- ATXN1 (ataxin 1)
- RAB7A (RAB7A, member RAS oncogene family)
- WDPCP (WD repeat containing planar cell polarity effector)
- FTH1 (ferritin heavy chain 1)
- SMAD3 (SMAD family member 3)
- ZNF292 (zinc finger protein 292)
- PHF21A (PHD finger protein 21A)
- AKAP9 (A-kinase anchoring protein 9)
- BSG (basigin (Ok blood group))
- TFPI2 (tissue factor pathway inhibitor 2)
- FCHSD2 (FCH and double SH3 domains 2)
- BCAS3 (BCAS3 microtubule associated cell migration factor)
- GATAD2B (GATA zinc finger domain containing 2B)
- IMMP2L (inner mitochondrial membrane peptidase subunit 2)
- EGFR (epidermal growth factor receptor)
- SETD5 (SET domain containing 5)
- ATP5F1B (ATP synthase F1 subunit beta)
- CMSS1 (cms1 ribosomal small subunit homolog)
- EPAS1 (endothelial PAS domain protein 1)
- THOC2 (THO complex subunit 2)
- ZMYND8 (zinc finger MYND-type containing 8)
- NOP58 (NOP58 ribonucleoprotein)
- PRKRIP1 (PRKR interacting protein 1)
- ATRX (ATRX chromatin remodeler)
- STAT1 (signal transducer and activator of transcription 1)
- NCOR1 (nuclear receptor corepressor 1)
- PFN1 (profilin 1)
- COG5 (component of oligomeric golgi complex 5)
- CAMKMT (calmodulin-lysine N-methyltransferase)
- TXNRD1 (thioredoxin reductase 1)
- SRPK1 (SRSF protein kinase 1)
- MMP12 (matrix metallopeptidase 12)
- NCOA7 (nuclear receptor coactivator 7)
- HMGA2 (high mobility group AT-hook 2)
- NBAS (NBAS subunit of NRZ tethering complex)
- WASF2 (WASP family member 2)
- DCUN1D4 (defective in cullin neddylation 1 domain containing 4)
- KMT2A (lysine methyltransferase 2A)
- RNF38 (ring finger protein 38)
- GOLGA4 (golgin A4)
- SLC25A37 (solute carrier family 25 member 37)
- COPA (coat protein complex I subunit alpha)
- KCNMA1 (potassium calcium-activated channel subfamily M alpha 1)
- KCMF1 (potassium channel modulatory factor 1)
- TFG (trafficking from ER to golgi regulator)
- MKLN1 (muskelin 1)
- HMGA1 (high mobility group AT-hook 1)
- PHLDB2 (pleckstrin homology like domain family B member 2)
- PDIA3 (protein disulfide isomerase family A member 3)
- BRAF (B-Raf proto-oncogene, serine/threonine kinase)
- PLSCR1 (phospholipid scramblase 1)
- EHBP1 (EH domain binding protein 1)
- CCNL1 (cyclin L1)
- TRIP12 (thyroid hormone receptor interactor 12)
- BMPR2 (bone morphogenetic protein receptor type 2)
- ATXN2 (ataxin 2)
- ICAM1 (intercellular adhesion molecule 1)
- PPDPF (pancreatic progenitor cell differentiation and proliferation factor)
- RAP1B (RAP1B, member of RAS oncogene family)
- FOXJ3 (forkhead box J3)
